Gene set: CPC014 PHH 24H-BRD-K01436366-10.0
Species: Homo sapiens
Database: Enrichr library LINCS L1000 Chem Pert
Set type: genes differentially expressed after treatment with a drug or compound
Resource: https://clue.io/

Up-regulated or higher (18):
AKAP13, ARHGAP19, ARHGAP22, ARID3B, ATN1, BCKDK, BCL10, CASP1, CEP85, CHMP6, COL18A1, H4C4, HCG4B, P4HA2, PAGR1, POLE2, SKP1, TNFRSF11B

Down-regulated or lower (41):
ACTL7A, ANKRD36BP2, APOE, ARAP2, ARHGAP33, ASCL1, ASS1, B3GALT1, B3GNT3, BATF, BLTP1, BMAL1, CAMLG, CBFA2T2, CHD3, CIAO3, DDRGK1, DSG2, DSP, ELK4, ETHE1, FZD7, GNG5, HBB, HLA-DMA,
HLA-DRA, IL17RC, INVS, KAZALD1, KIR3DX1, LDLR, NRIP1, NUPR1, OGFOD3, PDPK1, POP4, RNF39, RPL39L, STAT5B, TADA3, TMEM267
